# Hepatocellular carcinoma overview circrnas identified, PMC6051148 (Table1)

Organism: Homo sapiens
Source: Enrichr library Table Mining of CRISPR Studies
Set type: hits from tables of published CRISPR screens

Genes (10):
CDR1AS, FAM53B, HIPK3, MTO1, PRDM2, PRKCI, SHPRH, SMYD4, SNX27, ZKSCAN1

Study: PMC6051148
